# DGKA

Organism: Homo sapiens
Source: Harmonizome dataset LINCS L1000 CMAP CRISPR Knockout Consensus Signatures
Set type: gene perturbation
Association: gene-gene associations by differential expression of gene A following perturbation of gene B
Measurement: gene expression by L1000 assay

diacylglycerol kinase, alpha 80kDa. The protein encoded by this gene belongs to the eukaryotic diacylglycerol kinase family. It acts as a modulator that competes with protein kinase C for the second messenger diacylglycerol in intracellular signaling pathways. It also plays an important role in the resynthesis of phosphatidylinositols and phosphorylating diacylglycerol to phosphatidic acid. Alternative splicing occurs at this locus and four transcript variants encoding the same protein have been identified. [provided by RefSeq, Jul 2008] (NCBI Entrez Gene Database, 1606)

Increased expression (249):
MAGEA3, HSPB1, MT1X, AKR1B10, KRT14, CAV1, SPRED2, GNAS, PRAME, MAGEA12, SYNM, PLK1, LGALS3BP, TIMM17B, MT1G, ID1, MT2A, AKR1C2, DES, ITGA3, GSTP1, CX3CL1, SLC2A1, TNS3, AKR1C1,
MT1H, FLNA, LMO3, MT1HL1, FN1, ROBO1, FGG, ZNF318, FHL1, DCHS1, BCAP31, COPS7A, ETFB, PRSS21, TNNC1, TPM2, ADGRG2, CXCL5, KRT13, FXYD5, PLCB1, KRT17, CTSB, LRP4, KYNU,
TUBB6, COL6A1, ENO2, NRN1, MZT2A, LAGE3, TIMP1, UBA1, NPTX2, HK1, TGM2, A2M, FCN3, S100A4, PPP1R3C, PLIN2, NELL2, UBR4, MT1M, PSCA, CRYBG1, TGFBI, CD93, NSG1, LBH,
TNS1, IL32, SFTPD, MOXD1, COL4A6, EIF5, MYBPC1, SRPX, G6PD, ATP5MC2, POPDC3, CAV2, PGD, ACTC1, UBE2E3, FGFR1, IL13RA2, SELE, PRKCA, MAOA, HSPA1A, G6PC3, NDUFB11, KCNN4, SLC6A8,
TUBG1, MYOF, AKR1C3, PDE8B, PQBP1, AHNAK2, CDH13, ZNF185, RAB13, ARG2, MAGED1, TBC1D8, MET, NDUFS8, PYGL, TACC3, UQCR10, BCHE, C9, CD320, BCL3, ASPH, TM4SF1, CTSL, TNFRSF1A,
RALB, NQO1, VEGFA, CTSE, INA, TCEAL2, ATP1A1, RBKS, APOH, CLDN5, CCK, TRIM29, DMBT1, VPS72, SRD5A1, GANAB, KRT1, HACD1, ADRB2, CNN1, KRT6A, DCT, IFI16, PHB2, MYH11,
CDC20, GALNT14, LDB2, HYOU1, NKX3-1, EDF1, TCIM, WDR7, ACTG2, SPR, NID1, TMX4, USP11, SLC2A6, MIA, SLPI, NR0B1, MT1E, GABRE, NAV2, IGFBP6, KRT15, PPP1R11, HEY1, LAMC1,
TGFB1, RSL1D1, XPO7, PFN2, AKR1D1, STEAP3, NIBAN1, CCNI, ODAM, PSMB2, IGSF3, TUBB2A, KRT18, ZMYND8, FEZ1, CSRP1, TUBB2B, ID3, PFKFB3, MYOT, PRAF2, PDGFC, PTH2R, PSMB8, TRIM16,
TNFRSF10B, SVIL, COL7A1, SLC6A15, COL6A2, SCRN1, CTPS1, PON3, CNPY2, GYS1, S100A3, FOXG1, ZNF750, ESPL1, SFRP1, AATF, TECR, CHST3, NUDT9, HAPLN1, BABAM2, ARAF, SNRPB, CD70, SF3B4,
MALT1, TPX2, WDR45, GRINA, MTIF2, RPN2, MLF2, GPKOW, NEFH, EDN3, PLP1, MT1F, KCNK3, IL1RN, IRAK1, AP1S2, CDCA3, FZD10, HAUS7, PRDX1, CHST11, KLHL41, FABP7, PSMB4

Decreased expression (250):
SFRP4, MAP7, PTGER4, COMP, HERPUD1, EFHD1, PDGFRA, CDH11, LYN, CCN2, KRT19, VCAM1, CILP, INHBA, THBS1, SCGB1D2, DDAH1, GATA6, NINJ2, METRN, PLEKHF2, CLDN7, RNASE1, TOX3, PLAU,
CA2, PTPRD, WSB1, ZBTB18, GATM, TIMM22, TFF3, HNMT, SCGB2A1, HEPH, VAV3, HOXC6, EVI2A, PDP1, GPR37, COL10A1, CPM, NID2, CHAC1, DCN, H1-2, BLNK, PAWR, UGCG, ENPP4,
SLC1A3, CLDN3, PHACTR2, NPR3, ECM2, TMT1A, SLC38A1, KRAS, TM7SF2, LRRC15, AOC1, BTK, TMEM176B, ANGPT1, CHIC2, DNAJB9, FGL2, FYB1, ADO, PRKAR2B, DAB2, MYB, HSPA2, AIF1, TSPYL5,
CNN3, F2RL1, NCOA3, KLF4, CPVL, STC2, RAB40B, NBPF10, LPAR1, SCGB2A2, AEBP1, S100P, SGPP1, RNASE6, FOXC1, ARHGAP29, OAT, FAM171A1, IKZF1, WASL, RTN2, DACT1, CEACAM5, CCNA2, DCK,
RUBCNL, DEFA4, IL17RB, LAMP5, PLXNC1, LOX, ASRGL1, KLK6, SLC15A2, HCRTR1, DNAJC6, CBFA2T3, PTP4A1, PKP2, B3GNT2, SIKE1, CAPN1, SATB2, TRIB2, MYLIP, TMEM267, BPI, COBL, ESRP1, PTER,
FBN1, RCAN1, ASCL1, SLC27A2, GALNT3, CLDN4, DUSP5, LOXL1, PSTPIP2, MBL2, MMP9, ATF3, ELL2, ENPP1, EGR3, SLC38A2, TACSTD2, CSNK1A1, PTPRN2, CTBP2, KRT23, BBOX1, KLF13, ALDH3A2, ADAM10,
FAM3C, PDZK1, JMJD1C, LEPROT, MAN1A1, PER2, CCNG2, SELENOP, MPC2, PILRB, CALB1, RASGRP1, SMYD3, SYNJ2, SMURF2, TCEAL9, ASPN, CYTH1, PPP4R3A, STX3, MMP1, ADIRF, TOB2, LCN2, ANK2,
NAA15, NAV3, NEAT1, PROM1, GPI, ICA1, CEL, ZDHHC11, GCA, DDX21, VPS13C, CCN5, CCL14, FST, KLF2, CSPP1, COL3A1, KLHL24, CRY1, ABHD3, GADD45A, ASPA, SPATS2L, RAB25, ENC1,
SOX9, RAP1B, DUT, POSTN, TAGLN, PHYH, CYFIP2, CLEC3B, MUC1, EIF4G1, PTK2B, LITAF, DPP4, ADAM9, RECK, SEPTIN4, CDS1, AGAP1, TMEM126B, CDK6, CGRRF1, ANKRD36, TPPP3, DAXX, TRPM4,
UGDH, CLC, THAP12, CALD1, LXN, FMO1, DNAJC15, MMP11, ATP8B4, PCLAF, RSAD2, ISLR, CDKN2AIP, IFI6, HCLS1, ITGA2B, SAT1, ADCY7, BAMBI, TFAM, RSL24D1, CEACAM8, PDIA3, SULF1, VTCN1

Link: https://ncbi.nlm.nih.gov/gene/1606
